Organism: Homo sapiens
Source: Harmonizome dataset NIBR DRUG-seq U2OS MoA Box Gene Expression Profiles
Set type: drug perturbation
Association: gene-drug perturbation associations by differential expression of gene following drug perturbation
Measurement: gene expression by RNA-seq

Increased expression (13):
RHOG, TUBB, ADH1C, RPS15, PHPT1, PPDPF, NDUFB7, PLCB3, RPL37A, PTRHD1, NDUFA11, FAM50A, RPL15

Gene set: AC-53-RC32_0.01uM
Dose=0.01uM, N-[(2S)-1-[[(1S)-1-cyano-3-phenylpropyl]amino]-3-cyclohexyl-1-oxopropan-2-yl]morpholine-4-carboxamide (Novartis, 10002592)
Link: https://pubchem.ncbi.nlm.nih.gov/compound/10002592
